Organism: Homo sapiens
Source: Harmonizome dataset Tahoe Therapeutics Tahoe 100M Perturbation Atlas
Set type: drug perturbation
Association: gene-drug perturbation associations by differential expression of gene following drug perturbation
Measurement: gene expression by RNA-seq

Increased expression (100):
HSP90AB1 APP HNRNPU SF3B1 PRRC2A MATR3 TSC22D2 NCKAP1 MYH9 CDC73 EEF1A1 IWS1 FXR1 KDM3A HUWE1 SUPT5H EIF4H HNRNPA2B1 UTRN PRKDC GASK1B FMNL2 SEMA3C PTK2 FLNA
USP3 NPTN STIP1 ATP13A3 MBOAT2 OLA1 TRA2A ITPR2 UBQLN1 ZNF608 INPP4A UBA2 CUL4B RAB21 WDR43 PTPN11 PTPRJ RPL3 MGAT5 NSUN2 RHOH BHLHE40 PSMD14 NOP58 ZNF292
ZC3H15 BZW1 CSNK1G3 SARNP YLPM1 PCDH18 HIF1A TRIO AHNAK SESN2 SPTBN1 COG6 GNPTAB SPTAN1 RBM10 MAPRE1 MPRIP GOLIM4 TNKS CNOT6 DNAJC5 ITSN2 TGFB2 FGFR1OP2 LARS1
AP3B1 EIF3H RBM28 ATL2 PNPLA8 SLC2A3 VPS8 CCT6A STAM2 PIK3R4 AHNAK2 SUCO ELF2 CEP250 NONO HSPA8 DHX15 RPS3A UBAP2 MARCHF8 PTPN2 GAK ACSL3 EPB41L3 PDZD8

Decreased expression (100):
VIM, COL11A1, TMSB10, CADM2, ERBB4, IMMP2L, GAPDH, CTNNA3, CDH10, RPS16, CTNNA2, CDH6, RPS6, MDK, ITGAV, RPS8, COL1A2, PCDH9, HS3ST5, GPC3, HCN1, ADGRL2, PHIP, PCLO, PTMA,
RPS19, RPL35A, RPL11, B2M, MARCKS, ADGRV1, PLPP1, RPLP1, PGK1, WSB1, PRTG, RBMS3, UACA, TPT1, RPL31, SIPA1L3, HSPB1, RPL5, PARD3B, COL5A2, PGAP1, ISG15, RPL23, P4HA1, SLIT2,
LRRC4C, RPL36A, JMJD1C, NUCKS1, SEMA3A, ANKRD12, RPS25, RPL19, WASF2, BACH2, RPL12, RPS27A, ADGRL3, RPLP0, RALGAPA1, LDHA, SNX6, PPDPF, P4HB, RPLP2, FTL, ROBO1, GALNTL6, ENO1, TENM3,
S100A9, NCAM2, COL3A1, RBM20, IRF2BP2, MAP4, SBF2, PSMA7, RAI1, RPS21, GNAS, CNRIP1, NEBL, RPS12, HSP90B1, MRPS6, LPIN2, MYL12B, CBX3, CSMD3, ANK2, RPS24, SLC38A2, TENM2, SERF2

Set: Elagolix sodium_NCI-H661
Elagolix sodium perturbation in NCI-H661 cell line (Tahoe Therapeutics)
